# CPC002 HCC515 6H-trichostatin a-10.0

Organism: Homo sapiens
Source: Enrichr library LINCS L1000 Chem Pert
Set type: genes differentially expressed after treatment with a drug or compound
Resource: https://clue.io/

Up-regulated or higher (127):
- ABCA2 (ATP binding cassette subfamily A member 2)
- ABCA3 (ATP binding cassette subfamily A member 3)
- ABRAXAS2 (abraxas 2, BRISC complex subunit)
- ACKR4 (atypical chemokine receptor 4)
- ACOX1 (acyl-CoA oxidase 1)
- ADCY1 (adenylate cyclase 1)
- AKR1C2 (aldo-keto reductase family 1 member C2)
- ALAS1 (5'-aminolevulinate synthase 1)
- ALDH7A1 (aldehyde dehydrogenase 7 family member A1)
- ALDH9A1 (aldehyde dehydrogenase 9 family member A1)
- ALDOA (aldolase, fructose-bisphosphate A)
- ANGEL2 (angel homolog 2)
- ANKRA2 (ankyrin repeat family A member 2)
- AP1S1 (adaptor related protein complex 1 subunit sigma 1)
- APAF1 (apoptotic peptidase activating factor 1)
- APIP (APAF1 interacting protein)
- APOE (apolipoprotein E)
- ARF3 (ARF GTPase 3)
- ARPP19 (cAMP regulated phosphoprotein 19)
- ART3 (ADP-ribosyltransferase 3 (inactive))
- ATXN10 (ataxin 10)
- ATXN2L (ataxin 2 like)
- AURKB (aurora kinase B)
- BAX (BCL2 associated X, apoptosis regulator)
- BFSP2 (beaded filament structural protein 2)
- BMP15 (bone morphogenetic protein 15)
- BSPRY (B-box and SPRY domain containing)
- BTF3P11 (basic transcription factor 3 pseudogene 11)
- C9orf40 (chromosome 9 open reading frame 40)
- CALD1 (caldesmon 1)
- CAPRIN1 (cell cycle associated protein 1)
- CCL4 (C-C motif chemokine ligand 4)
- CCNA1 (cyclin A1)
- CCNA2 (cyclin A2)
- CCT8 (chaperonin containing TCP1 subunit 8)
- CD69 (CD69 molecule)
- CD8B (CD8 subunit beta)
- CFH (complement factor H)
- CHRDL1 (chordin like 1)
- CLEC1B (C-type lectin domain family 1 member B)
- CNPPD1 (cyclin Pas1/PHO80 domain containing 1)
- COCH (cochlin)
- COL18A1 (collagen type XVIII alpha 1 chain)
- COL1A1 (collagen type I alpha 1 chain)
- COPS7B (COP9 signalosome subunit 7B)
- COPS8 (COP9 signalosome subunit 8)
- CREG1 (cellular repressor of E1A stimulated genes 1)
- CRH (corticotropin releasing hormone)
- CRISP1 (cysteine rich secretory protein 1)
- CYP2A7 (cytochrome P450 family 2 subfamily A member 7)
- DBH (dopamine beta-hydroxylase)
- DCUN1D4 (defective in cullin neddylation 1 domain containing 4)
- DHRS12 (dehydrogenase/reductase 12)
- DLGAP2 (DLG associated protein 2)
- DNAJB1 (DnaJ heat shock protein family (Hsp40) member B1)
- DNASE1L3 (deoxyribonuclease 1L3)
- DNMT3L (DNA methyltransferase 3 like)
- DPT (dermatopontin)
- DST (dystonin)
- DUSP1 (dual specificity phosphatase 1)
- EDA (ectodysplasin A)
- EDNRA (endothelin receptor type A)
- EEF1E1 (eukaryotic translation elongation factor 1 epsilon 1)
- EXOC7 (exocyst complex component 7)
- EXOG (exo/endonuclease G)
- F10 (coagulation factor X)
- FAH (fumarylacetoacetate hydrolase)
- FAM182B (family with sequence similarity 182 member B)
- FBXO24 (F-box protein 24)
- FOSL2 (FOS like 2, AP-1 transcription factor subunit)
- FOXC2 (forkhead box C2)
- GADD45A (growth arrest and DNA damage inducible alpha)
- GNAI2 (G protein subunit alpha i2)
- GNB5 (G protein subunit beta 5)
- GOLGA1 (golgin A1)
- GPX1 (glutathione peroxidase 1)
- GSK3A (glycogen synthase kinase 3 alpha)
- GULP1 (GULP PTB domain containing engulfment adaptor 1)
- GUSBP11 (GUSB pseudogene 11)
- GYG2 (glycogenin 2)
- HERC6 (HECT and RLD domain containing E3 ubiquitin protein ligase family member 6)
- HMOX2 (heme oxygenase 2)
- HSPH1 (heat shock protein family H (Hsp110) member 1)
- IGHM (immunoglobulin heavy constant mu)
- ISOC1 (isochorismatase domain containing 1)
- ITGB4 (integrin subunit beta 4)
- KIF18B (kinesin family member 18B)
- KLHL26 (kelch like family member 26)
- KRT31 (keratin 31)
- LOC220594
- MAP3K4 (mitogen-activated protein kinase kinase kinase 4)
- MELK (maternal embryonic leucine zipper kinase)
- NOP14-AS1 (NOP14 antisense RNA 1)
- NPM1 (nucleophosmin 1)
- NPM3 (nucleophosmin/nucleoplasmin 3)
- NPY (neuropeptide Y)
- NQO1 (NAD(P)H quinone dehydrogenase 1)
- NREP (neuronal regeneration related protein)
- PDIA5 (protein disulfide isomerase family A member 5)
- PGM1 (phosphoglucomutase 1)
- PHGDH (phosphoglycerate dehydrogenase)
- PLPBP (pyridoxal phosphate binding protein)
- PLS1 (plastin 1)
- PPIG (peptidylprolyl isomerase G)
- PROS1 (protein S)
- PSEN1 (presenilin 1)
- PTGES (prostaglandin E synthase)
- RAB3GAP2 (RAB3 GTPase activating non-catalytic protein subunit 2)
- RADX (RPA1 related single stranded DNA binding protein, X-linked)
- RNH1 (ribonuclease/angiogenin inhibitor 1)
- SORBS1 (sorbin and SH3 domain containing 1)
- STX1A (syntaxin 1A)
- TAF7L (TATA-box binding protein associated factor 7 like)
- TCP11L1 (t-complex 11 like 1)
- TEDC2 (tubulin epsilon and delta complex 2)
- TGFBR2 (transforming growth factor beta receptor 2)
- TMEM97 (transmembrane protein 97)
- UBE2C (ubiquitin conjugating enzyme E2 C)
- USP22 (ubiquitin specific peptidase 22)
- VCAM1 (vascular cell adhesion molecule 1)
- XK (X-linked Kx blood group antigen, Kell and VPS13A binding protein)
- ZNF345 (zinc finger protein 345)
- ZNF586 (zinc finger protein 586)
- ZNF821 (zinc finger protein 821)
- ZNF83 (zinc finger protein 83)
- ZNF862 (zinc finger protein 862)
- ZNF91 (zinc finger protein 91)

Down-regulated or lower (157):
AASDHPPT, ABCF2, ABHD2, ACSBG1, ACVR1, ADD3, ADM, AKR1C1, AKT3, AKTIP, ALX3, AMACR, AP1M2, AP2S1, AP3D1, ARID4B, ARL3, ASGR1, ASMT, ASPN, ATP6V0A4, ATP6V0C, ATP6V0E2, ATP6V1C1, B3GALT1,
BAHCC1, BBIP1, BCKDK, BCL10, BECN1, BHLHE40, BIN1, BMP4, BRD3OS, BTBD8, C2CD2, CACNA1I, CACNB1, CALM1, CALY, CAMK2B, CAPN1, CASKIN2, CASP3, CAV1, CCDC121, CCDC81, CCHCR1, CCL18, CCL22,
CCL5, CCNT2, CD63, CDHR1, CDKN1C, CGGBP1, CHD3, CISD1, CLCNKB, CLDN7, CMKLR1, CRX, CTRL, CUL9, CYTH1, DAXX, DCLK2, DDAH2, DDX3X, DMAC2L, DNAH17, DNAJC4, DNAJC6, DNASE2, DTX3,
EHMT1, EIF3M, ELK4, EPHA3, ERAP1, ERLIN1, ESR2, EXOSC2, F3, FAM120C, FAM149B1, FAM86B1, FBXO11, FDFT1, FERMT2, FGA, FGL1, FOXI1, FTSJ1, FZD2, GAL, GARRE1, GHITM, GLDC, GLRX,
GPAA1, GPR137, GRIN1, H3C8, HFE, HILPDA, HLA-DOA, HOPX, HS3ST3A1, IL4R, INO80B, INVS, JMJD6, JPT2, KBTBD2, KCNK5, KDELR2, KLF15, KNG1, KRT8P12, LIPA, METRN, MIF, NALF2, NR1H2,
OR10J1, PAN2, PCLAF, PCM1, PHKB, PIGV, PMS2P5, PRDX6, PUS7L, RAB3GAP1, RAC2, RBM15B, RBM48, RFC2, RNF34, RRN3, SATB1, SGF29, SH3BP5, SHB, SMNDC1, STAT5B, SUB1, TCERG1, TRIO,
TRMT5, TSPAN3, TUBB6, UTP25, XBP1, ZNF148, ZNF232
